Gene list: Wolfram Syndrome 10632 mouse GSE33372 sample 457
Species: Mus musculus
Database: Enrichr library Disease Perturbations from GEO
Study: GSE33372
Set type: genes differentially expressed in disease samples or models against controls
Resource: http://www.ncbi.nlm.nih.gov/geo/

Up-regulated or higher (327):
1700048O20Rik, 2900060B14Rik, 4930433I11Rik, 4930560O18Rik, 4933409G03Rik, 9830004L10Rik, A530053G22Rik, Adam34, Adcyap1, AI987944, Akr1d1, Alas2, Aldh1a2, Angptl3, Ankfn1, Anxa1, BB287469, Bcl2a1c, Birc3, C130026L21Rik, C1ql1, C5ar1, C630004L07Rik, Ca8, Cartpt,
Casp12, Ccdc122, Ccl12, Ccl27al, Cd2, Cd53, Cfap144, Cfh, Chchd4, Chrna5, Chrna6, Chst9, Clec4d, Clec5a, Cnpy1, Cox7c-ps1, Ctxn2, Cxcl10, Cxcl13, Cyp2a22, Cyp2c50, Cyp2c65, Cyp2c68, Cyp3a16, Dcn,
Defb1, Depdc1a, Dnajb7, Doc2b, Dppa1, Dthd1, Efcab3, Eif2s3y, En2, Eya1, Fbxw22, Fbxw26, Fezf1, Fgl2, Fmod, Fxyd5, Fyb1, G2e3, Gabra6, Gbp2, Gbp5, Gch1, Gfap, Gimap9, Gm10375,
Gm10409, Gm10825, Gm14819, Gm2888, Gm4567, Gm4884, Gm5347, Gm5458, Gm6133, Gm6642, Gm8159, GMCL1L, Gpr137b, Gpr143, Gpr149, Gpr174, Gpr34, Gpr50, Grpr, Gsta5, H2ac4, H2bc3, Hba-a1, Hbb-b1, Hbb-bt,
Hdc, Hephl1, Hmgb2, Ifi209, Ifit1, Ifit3, Ifit3b, Ifna12, Ifnk, Ift70b, Ift74, Igf2, Igkv5-43, Igsf1, Ikbip, Il10rb, Il13ra1, Il1a, Il23r, Il3, Itgb3bp, Kit, Klk1b1, Klk1b22, Klk1b7-ps,
Klrc3, Lmo4, LOC433053, Ly86, Ly96, Magec2, Mastl, Mir133a-1, Mir145a, Mir181b-1, Mir1839, Mir217, Mir29b-1, Mir301, Mir302d, Mir376a, Mir376b, Mir376c, Mir463, Mir471, Mir683-2, Mirlet7f-1, Mnd1, Mroh9, Mtrr,
Muc1, Mup6, Mup7, Naaladl2, Nek11, Nox4, Npas4, Nr0b1, Nt5c1b, Nudt10, Oas1h, Oasl2, Ofd1, Ogn, Olfr908, Omd, Or10a3b, Or10ab5, Or10ag58, Or13a27, Or14a256, Or1e32, Or2n1, Or4c11, Or4c113,
Or4c115, Or4c118, Or4f14b, Or4f52, Or4f62, Or4k39, Or51b4, Or52e19b, Or55b4, Or5b121, Or5d38, Or5d39, Or5h23, Or5h25, Or5i1, Or5t16, Or6c216, Or6c2b, Or6c66b, Or6c69c, Or6c6c, Or7a39, Or7g12, Or7g17, Or7g29,
Or8b51, Or8b57, Or8c13, Or8g51, Or8i2, Or8j3c, Or8k38, Or9m1b, Padi2, Pcdhb9, Pcsk1n, Pi15, Pigh, Pitx2, Plxdc1, Ccn3, Pmp2, Polr1has, Ppp1r17, Prlhr, Prph, Prrg4, Prss50, Prss58, Psg28,
Raet1b, Ranbp3l, Rny1, Rpl22l1, Rpl35, Rprl1, Rprl3, Rps6ka6, Rxrg, Serpina4-ps1, Sfrp2, Sim1, Skint11, Slc10a4, Slc10a4-ps, Slc13a3, Slc18a2, Slc60a2-ps2, Slc6a13, Slc6a3, Slco1a5, Smok3a, Snord14d, Snord14e, Snord1b,
Snord33, Snord35a, Snord58b, Snord61, Snord68, Snord73b, Snord82, Snord87, Spaca1, Spag5, Spatc1l, Spint4, Sstr1, Ssxb10, Ssxb8, Stbd1, Stfa3, Sulf1, Sumo1, Swap70, Tacr3, Tas2r103, Tas2r124, Tcl1b3, Tcra-V22.1,
Tdo2, Teddm1b, Tex26, Th, Thap2, Timm8a2, Tlr7, Tmem174, Trim12c, Trim30e-ps1, Trpc6, Try10, Tspan8, Ube2l6, Ublcp1, Usp1, Usp51, Vmn1r152, Vmn1r155, Vmn1r159, Vmn1r205, Vmn1r219, Vmn1r22, Vmn1r226, Vmn1r23,
Vmn1r36, Vmn1r42, Vmn1r5, Vmn1r6, Vmn1r69, Vmn2r99, Xist, Xpnpep3, Zcchc10, Zfp185, Zfp35, Zfp36l1, Zfp442, Zfp455, Zfp52, Zfp600, Zfp69, Zfp709, Zfp786, Zfp811, Zfp830, Zfp831, Zfp874b, Zfp943, Zfp980,
Zfp985, Zfp986

Down-regulated or lower (273):
1700019M22Rik, 1700067P10Rik, 2410024N13Rik, 4930503E24Rik, 4932414J04Rik, 4933436I01Rik, 5530400C23Rik, A530021J07Rik, Aadac, Abca1, Actrt2, Ahcy, Prg3, Ankar, Ankub1, Aoc1l3, Apobec4, Apol9b, Bcl2l14, Bhlha9, C87414, Ca1, Capza1b, Ccdc152, Ccdc54,
Ccl1, Ccl26, Ccnb3, Cd5l, Ces1e, Cfi, Chrna3, Chrnb4, Clca1, Cltrn, Cphx1, Cplx1, Cwh43, Cyp2c29, Cyp2c38, Cyp2e1, Cyp4f16, Cypt2, Dcun1d1, Ddit4, Defa31, Defb33, Dio2, Dnah12, Dnm3os,
Dpp4, Dsg1b, Enpp2, Esco2, Flg2, Foxg1, Galntl5, Gdpd5, Gja6, Gm10248, Gm10768, Gm10823, Gm13749, Gm16500, Gm20815, Gm4861, Gm5478, Gm5800, Gm5919, Gm6812, Gm8221, Gng8, Gp2, Gpihbp1, Gpr151,
Gpx2, Gpx6, H2-M1, H2ac7, H3c7, Hesx1, Hoxa5, Htr5b, Ifi208, Ifna11, Ifna4, Ighm, Ighv3-6, Igkv10-96, Igkv4-59, Irx2, Kap, Kcng4, Kcnj1, Kdm5d, Klk1b24, Krt86, Krtap24-1, Krtap31-1, Krtap31-2,
Krtap4-9, Krtap5-2, LOC100045026, Lrrc38, Lrrc55, Ltap1, Mas1, Mbd3l2, Meox2, Mfsd2a, Mgat4e, Mir106b, Mir148a, Mir205, Mir218-2, Mir363, Mmp21, Mrgpra2a, Msantd5f10, Mt2, Myl3, Myoz2, Necab3, Nedd4, Nefm,
Nfam1, Ngp, Nlrp1a, Nr4a3, Nwd2, Oca2, OLFR301, Or10ag2, Or10al2, Or10g1, Or11g1, Or11g24, Or12d12, Or12d17, Or13d1, Or14c40, Or14c46, Or1j16, Or1j17, Or1o2, Or2a14, Or2d2b, Or2g7, Or2j6, Or2r11,
Or3a4, Or4a70, Or4a72, Or4a78, Or4c101, Or4c104, Or4c12, Or4d10c, Or51af1, Or51v8, Or52a24, Or52a5, Or52ae7, Or52e4, Or52l1, Or52n5, Or52u1, Or5d44, Or5k15, Or5m8, Or5p57, Or5p60, Or6c33, Or6c66, Or6c76,
Or6z3, Or8a1, Or8b43, Or8b53, Or8d23, Or8g20, Or8g22, Or8g35, Or8g4, Or8g55, Or8k20, Otx2, Ovch2, Pate11, Pdp1, Phf11c, PIH1D3, Plac9, Platr8, Plekhf1, Potefam3a, Pou4f1, Ppih, Prkcd, Prkcq,
Prl7a1, Prl8a1, Prss55, Raet1d, Rangrf, Rasgrp1, Rdh19, Reg3g, Rhbdl2, Rhox2b, Rhox4d, Scgb1b27, Scn4b, Scp2d1, Scube1, Sec16b, Sectm1b, Serpina3m, Sgk1, Sh2d1b1, Sinhcaf, Skint3, Skint9, Slc17a7, Slc5a7,
Slc6a4, Slfn4, Smc1b, Sostdc1, Speer4a1, Spef1l, Sptbn1, Sspo, Sucnr1, Taar5, Tas2r126, Tas2r143, Tfap2d, Thsd7a, Tnfrsf26, Tnfsf18, Tpbpa, Tph2, Ttr, Tyrp1, Ugt2b36, Usp17la, V165-D-J-C mu, Vmn1r14, Vmn1r142,
Vmn1r168, Vmn1r17, Vmn1r174, Vmn1r199, Vmn1r230, Vmn1r237, Vmn1r48, Vmn1r67, Vmn1r73, Vmn1r78, Vmn1r86, Vmn2r107, Vmn2r116, Vmn2r15, Vmn2r42, Vmn2r78, Vmn2r79, Vmn2r81, Vmn2r9, Vnn3, Xlr4c, Xlr5a, Zfp473
